Organism: Homo sapiens
Source: Harmonizome dataset Carcinogenome Chemical Perturbation Carcinogenicity Signatures
Set type: small molecule perturbation
Association: gene-small molecule perturbation associations by differential expression of gene following small molecule perturbation
Measurement: gene expression by L1000 assay

Increased expression (13):
CD320, CCNA1, WIF1, CERK, EIF1AY, CASP10, DDX3Y, BZW2, ANO10, CDC25A, KDM5D, NFKBIE, KIF15

Decreased expression (14):
- PSMD10 (proteasome 26S subunit, non-ATPase 10)
- SMC1A (structural maintenance of chromosomes 1A)
- DCK (deoxycytidine kinase)
- TRAPPC3 (trafficking protein particle complex subunit 3)
- PCCB (propionyl-CoA carboxylase subunit beta)
- RAC2 (Rac family small GTPase 2)
- PDLIM1 (PDZ and LIM domain 1)
- KDM5C (lysine demethylase 5C)
- HERPUD1 (homocysteine inducible ER protein with ubiquitin like domain 1)
- MT2A (metallothionein 2A)
- CASP7 (caspase 7)
- ATG4A (autophagy related 4A cysteine peptidase)
- LOC124905557 (eukaryotic translation initiation factor 1A, X-chromosomal)
- NFIL3 (nuclear factor, interleukin 3 regulated)

Gene set: CRCGN015_MCF10A_48H:I17
hc yellow 4 33.27 um perturbation at 48 h in MCF10A (Carcinogenome)
